Organism: Homo sapiens
Source: Harmonizome dataset DeepCoverMOA Drug Mechanisms of Action
Set type: drug perturbation
Association: gene-small molecule associations by differential expression of gene following small molecule perturbation
Measurement: protein expression by mass spectrometry

High expression (98):
KMT2B TEN1 GPR161 FAM13A HMOX1 CYP4F11 ADCY10 MARCHF7 UBE2G2 PRSS8 PIP5K1A RUNDC1 CEP295 ALAS1 UVRAG ANKRD13B CEP128 ZC3H12C GALNT5 SETD6 ZFP90 ENO1 PPP1R13B ARID3A SAXO6
WNK2 PIR EPDR1 DUSP4 GDF15 KAZN RAD9A NQO1 NCOR1 TRIB1 DUSP6 GABRQ TUT1 TNFRSF6B PAQR4 GCLM CNEP1R1 MICB UBXN8 KDELR1 HIPK1 TBC1D30 ZNF580 CCNE1 PSIP1
DNAAF9 GCLC ZNF581 FBXL6 KRTCAP3 TRIM16 KLK6 DIPK1A SLC17A5 ZNF7 DHFR KDM6A JMJD4 SNTA1 FBXL8 FAM161A BMERB1 FAM133A ONECUT3 LYSMD3 SRXN1 LIPH UBN1 CLUH CASKIN1
TXNRD1 FOXRED2 OSTM1 TRIM56 SNX15 DHRS1 KCNN4 GSTT2 GRAMD1A ELOF1 PLEKHJ1 ZNF385B ALG3 FBXL17 ACD PKD2 CTSL ZNF700 ZNF48 SS18 PTPRF PLAAT3 ASAP2

Low expression (100):
MT2A CENPP MBOAT2 CHSY3 MT1E ERO1B MOB3A MT1L LMO4 PRX MID1IP1 LAMC2 TJP1 MT1X KLF13 CEP89 MCRIP1 SPATA20 RASSF1 PLXNA3 ADGRF1 GAS6 MTMR9 ITGA6 GALNS
ATP8B1 MAFF TNNI3K RFX3 PPT2 RASSF5 UNC13D LAMA3 WNT16 MCRIP2 CPEB2 H1-0 CERK EPG5 MARCKS TPM1 HCFC2 TM7SF3 UNC80 SIDT2 BSDC1 ANKRD12 MTUS2 SORL1 ARHGEF40
LIPE LRP11 RIOK3 BTBD3 MCFD2 PLA2G15 RPLP1 CISD1 TMEM51 PRRG1 S100A10 TNNC2 FAR2 SP140 RPS27A CKB TNFRSF12A ANAPC16 YAP1 C2CD2L SYTL3 VEZT ALG14 PABIR2 RHOBTB3
KIF1B ZNRF1 ZRANB1 PEX7 ATP7A RGL3 CIAO3 ANAPC11 PTP4A2 CPA4 ZNF430 PLCB4 FGFRL1 BRF2 COL12A1 SP100 ALDH3B1 HLA-F HACD2 LGALS1 GNB5 EHD2 SGTB RPS6KA2 ACTBL2

Set: FMK
Link: https://pubchem.ncbi.nlm.nih.gov/compound/644243
